Gene list: LJP006 MCF7 3H-WYE-125132-0.12
Species: Homo sapiens
Database: Enrichr library LINCS L1000 Chem Pert
Set type: genes differentially expressed after treatment with a drug or compound
Resource: https://clue.io/

Up-regulated or higher (42):
LXN APOD CXCL12 TUBB2A HES1 PRKAR2B DUSP6 COL1A2 EGFL6 EGR1 SRPX SKAP2 GALNT7 MGP ADRB2 TRIM22 NREP IGL VAV3 TXNIP MATN2 FOLR1 WWC3 F13A1 QPCT
ADD3 CHN1 SNHG32 DSP ACKR3 CDKN1B PDCD4 VCAM1 EAPP CLEC2B S100A8 CCL5 CSRP1 TLE1 IGFBP2 CCL2 LEF1

Down-regulated or lower (29):
- ACTN1 (actinin alpha 1)
- AGT (angiotensinogen)
- AREG (amphiregulin)
- ARPP21 (cAMP regulated phosphoprotein 21)
- ASPH (aspartate beta-hydroxylase)
- CCNE2 (cyclin E2)
- CDC25A (cell division cycle 25A)
- CNN3 (calponin 3)
- EGFR (epidermal growth factor receptor)
- ENC1 (ectodermal-neural cortex 1)
- EREG (epiregulin)
- FHL1 (four and a half LIM domains 1)
- GPX1 (glutathione peroxidase 1)
- GREM1 (gremlin 1, DAN family BMP antagonist)
- IL13RA2 (interleukin 13 receptor subunit alpha 2)
- JMJD6 (jumonji domain containing 6, arginine demethylase and lysine hydroxylase)
- LAMC2 (laminin subunit gamma 2)
- MXRA7 (matrix remodeling associated 7)
- NIP7 (nucleolar pre-rRNA processing protein NIP7)
- PGAM1 (phosphoglycerate mutase 1)
- PPP1R16B (protein phosphatase 1 regulatory subunit 16B)
- PSPH (phosphoserine phosphatase)
- REEP1 (receptor accessory protein 1)
- SDC2 (syndecan 2)
- SLCO4A1 (solute carrier organic anion transporter family member 4A1)
- TGM2 (transglutaminase 2)
- THAP11 (THAP domain containing 11)
- TPM4 (tropomyosin 4)
- ZBED2 (zinc finger BED-type containing 2)
